Organism: Homo sapiens
Source: Enrichr library LINCS L1000 Chem Pert
Set type: genes differentially expressed after treatment with a drug or compound
Resource: https://clue.io/

Up-regulated or higher (73):
ACSL3, ACVR1, ADM, ANG, ANXA1, ASPN, BTG3, CBR3, CD55, CHMP6, COL11A1, CXADR, CXCL8, CYP4B1, DPH2, DUSP4, DUSP5, F2RL1, F5, FGG, FOSL1, FOSL2, FXYD5, GULP1, HBD,
IGLL1, IL1R2, ITGB5, KRT13, KRT23, MAFF, MAGEA1, MAGEA12, MAGEA3, MAGEA6, MAOB, MBOAT7, MLPH, MME, MMP10, MSLN, MSMB, NELL2, NPR3, NR2F1, NR4A2, NT5E, PAEP, PFKP, PHLDA1,
PHLDA2, PPL, PRDX2, RAB20, RGCC, RGS2, RNASE4, S100A12, S100P, SCGB1D2, SCGB2A2, SLC16A6, SMAD3, TBC1D8, TBX3, TRIB2, TUBB2A, UGT2B28, UPP1, VCAN, WNT5A, ZBTB18, ZFAND5

Down-regulated or lower (56):
- ADAMDEC1 (ADAM like decysin 1)
- ARPP21 (cAMP regulated phosphoprotein 21)
- ASCL1 (achaete-scute family bHLH transcription factor 1)
- BASP1 (brain abundant membrane attached signal protein 1)
- BCL2 (BCL2 apoptosis regulator)
- BEX1 (brain expressed X-linked 1)
- C1orf54 (chromosome 1 open reading frame 54)
- C1QA (complement C1q A chain)
- C3 (complement C3)
- C7 (complement C7)
- CA12 (carbonic anhydrase 12)
- CA2 (carbonic anhydrase 2)
- CADM1 (cell adhesion molecule 1)
- CASP3 (caspase 3)
- CDKN1C (cyclin dependent kinase inhibitor 1C)
- CLCA1 (chloride channel accessory 1)
- CTNND1 (catenin delta 1)
- CX3CR1 (C-X3-C motif chemokine receptor 1)
- CXCL12 (C-X-C motif chemokine ligand 12)
- DCAF10 (DDB1 and CUL4 associated factor 10)
- DEFA5 (defensin alpha 5)
- DNAJB6 (DnaJ heat shock protein family (Hsp40) member B6)
- GATA3 (GATA binding protein 3)
- GHR (growth hormone receptor)
- GLS (glutaminase)
- H2BC8 (H2B clustered histone 8)
- HEBP1 (heme binding protein 1)
- HSPA2 (heat shock protein family A (Hsp70) member 2)
- IDH2 (isocitrate dehydrogenase (NADP(+)) 2)
- IGFBP5 (insulin like growth factor binding protein 5)
- ISOC1 (isochorismatase domain containing 1)
- ITM2A (integral membrane protein 2A)
- KCTD12 (potassium channel tetramerization domain containing 12)
- LMO2 (LIM domain only 2)
- MAFB (MAF bZIP transcription factor B)
- MELK (maternal embryonic leucine zipper kinase)
- MMP9 (matrix metallopeptidase 9)
- NPY1R (neuropeptide Y receptor Y1)
- OLFML3 (olfactomedin like 3)
- PENK (proenkephalin)
- POU2AF1 (POU class 2 homeobox associating factor 1)
- PRSS8 (serine protease 8)
- PTP4A3 (protein tyrosine phosphatase 4A3)
- REG1A (regenerating family member 1 alpha)
- REG3A (regenerating family member 3 alpha)
- RGS5 (regulator of G protein signaling 5)
- SELENOW (selenoprotein W)
- SLC25A14 (solute carrier family 25 member 14)
- SLC4A4 (solute carrier family 4 member 4)
- SOX11 (SRY-box transcription factor 11)
- TBC1D9 (TBC1 domain family member 9)
- TBX2 (T-box transcription factor 2)
- TMT1A (thiol methyltransferase 1A)
- TPBG (trophoblast glycoprotein)
- TPD52L1 (TPD52 like 1)
- TSPYL5 (TSPY like 5)

Gene list: LJP009 MCF7 24H-GDC-0879-3.33
